Gene set: Monocrotaline_NCI-H661
Species: Homo sapiens
Database: Harmonizome dataset Tahoe Therapeutics Tahoe 100M Perturbation Atlas
Description: Monocrotaline perturbation in NCI-H661 cell line (Tahoe Therapeutics)
Set type: drug perturbation
Association: gene-drug perturbation associations by differential expression of gene following drug perturbation
Measurement: gene expression by RNA-seq

Increased expression (100):
HSP90AB1, COL5A2, HSP90AA1, SPAG9, DST, ZNF292, HSPA5, NPM1, PDE4D, TMSB4X, YWHAE, ADGRL2, TRA2A, PCDH9, HNRNPA2B1, PABPC1, HSPD1, MARCHF6, LIN28B, MYH9, TPM3, RBMS3, CTNNB1, THBS1, ADGRV1,
STAT1, BZW1, OSBPL9, APP, DDX5, SUPT5H, SF3B1, TNFRSF19, PRKDC, MCTP1, SORBS2, NAMPT, PGK1, ZFR, TAF1D, FIP1L1, AFF4, RTN4, ARL15, SEMA3C, RHEB, AHNAK, CALM2, CAVIN1, H1-4,
LRRN3, CD2AP, ITGB1, RPS6KC1, DKC1, YBX1, PEG10, SMC5, COL3A1, ATAD2, SYNCRIP, PLS3, MORF4L1, IMMP2L, GPC3, NCKAP1, ANXA2, SLC30A8, RYBP, PARD3B, RAB14, ZEB2, NOLC1, ANXA5, RHOH,
RBBP7, OLA1, ANKRD11, SPTBN1, ANKRD33B, PTGES3, EIF4B, TPM1, ERC1, KDM6A, ZNF608, STT3B, YES1, SMARCA5, HSPA8, AKAP13, FNBP1L, MBNL2, ZFAND3, USP9X, POU2F1, CRY1, ARF1, RAB31, MKLN1

Decreased expression (100):
- VIM (vimentin)
- CDH10 (cadherin 10)
- CDH6 (cadherin 6)
- TMSB10 (thymosin beta 10)
- COL11A1 (collagen type XI alpha 1 chain)
- SAMD4A (sterile alpha motif domain containing 4A)
- BACH2 (BACH transcriptional regulator 2)
- LRRC4C (leucine rich repeat containing 4C)
- CTNNA3 (catenin alpha 3)
- PRKD1 (protein kinase D1)
- SRP54 (signal recognition particle 54)
- PHIP (PHIP subunit of CUL4-Ring ligase complex)
- MED13L (mediator complex subunit 13L)
- HSP90B1 (heat shock protein 90 beta family member 1)
- NUCKS1 (nuclear casein kinase and cyclin dependent kinase substrate 1)
- BMPR1A (bone morphogenetic protein receptor type 1A)
- ANKRD12 (ankyrin repeat domain 12)
- LPIN2 (lipin 2)
- RALGAPA1 (Ral GTPase activating protein catalytic subunit alpha 1)
- HDAC9 (histone deacetylase 9)
- N4BP2L2 (NEDD4 binding protein 2 like 2)
- PFN1 (profilin 1)
- NCOA2 (nuclear receptor coactivator 2)
- GALNTL6 (polypeptide N-acetylgalactosaminyltransferase like 6)
- TTC28 (tetratricopeptide repeat domain 28)
- TSC22D2 (TSC22 domain family member 2)
- KHDRBS1 (KH RNA binding domain containing, signal transduction associated 1)
- SEMA3E (semaphorin 3E)
- HCN1 (hyperpolarization activated cyclic nucleotide gated potassium channel 1)
- CITED2 (Cbp/p300 interacting transactivator with ED-rich tail 2)
- SMURF2 (SMAD specific E3 ubiquitin protein ligase 2)
- NEBL (nebulette)
- IGF2BP3 (insulin like growth factor 2 mRNA binding protein 3)
- PRRC2B (proline rich coiled-coil 2B)
- AHCTF1 (AT-hook containing transcription factor 1)
- MRPS6 (mitochondrial ribosomal protein S6)
- SLC44A5 (solute carrier family 44 member 5)
- NFKBIA (NFKB inhibitor alpha)
- SLIT2 (slit guidance ligand 2)
- PRTG (protogenin)
- RERE (arginine-glutamic acid dipeptide repeats)
- RPS8 (ribosomal protein S8)
- TBL1X (transducin beta like 1 X-linked)
- KTN1 (kinectin 1)
- FNDC3B (fibronectin type III domain containing 3B)
- URI1 (URI1 prefoldin like chaperone)
- GAPDH (glyceraldehyde-3-phosphate dehydrogenase)
- SCD (stearoyl-CoA desaturase)
- CHD1 (chromodomain helicase DNA binding protein 1)
- PRKAR2A (protein kinase cAMP-dependent type II regulatory subunit alpha)
- PPDPF (pancreatic progenitor cell differentiation and proliferation factor)
- CUX1 (cut like homeobox 1)
- RNF13 (ring finger protein 13)
- BCAT1 (branched chain amino acid transaminase 1)
- PRR16 (proline rich 16)
- POTEF (POTE ankyrin domain family member F)
- UACA (uveal autoantigen with coiled-coil domains and ankyrin repeats)
- BLTP1 (bridge-like lipid transfer protein family member 1)
- UBR5 (ubiquitin protein ligase E3 component n-recognin 5)
- NCAM2 (neural cell adhesion molecule 2)
- ACAP2 (ArfGAP with coiled-coil, ankyrin repeat and PH domains 2)
- CNIH4 (cornichon family member 4)
- TRERF1 (transcriptional regulating factor 1)
- TMTC2 (transmembrane O-mannosyltransferase targeting cadherins 2)
- TNKS (tankyrase)
- LATS2 (large tumor suppressor kinase 2)
- DCAF7 (DDB1 and CUL4 associated factor 7)
- PGPEP1L (pyroglutamyl-peptidase I like)
- COL1A2 (collagen type I alpha 2 chain)
- TBL1XR1 (TBL1X/Y related 1)
- SNX14 (sorting nexin 14)
- KMT2E (lysine methyltransferase 2E (inactive))
- SMG1 (SMG1 nonsense mediated mRNA decay associated PI3K related kinase)
- MLLT10 (MLLT10 histone lysine methyltransferase DOT1L cofactor)
- TRPM7 (transient receptor potential cation channel subfamily M member 7)
- PDSS2 (decaprenyl diphosphate synthase subunit 2)
- GREB1L (GREB1 like retinoic acid receptor coactivator)
- PCBP2 (poly(rC) binding protein 2)
- GPATCH8 (G-patch domain containing 8)
- PPP3R1 (protein phosphatase 3 regulatory subunit B, alpha)
- PAN3 (poly(A) specific ribonuclease subunit PAN3)
- LHFPL6 (LHFPL tetraspan subfamily member 6)
- NHSL1 (NHS like 1)
- NXN (nucleoredoxin)
- BMPR2 (bone morphogenetic protein receptor type 2)
- ZSWIM6 (zinc finger SWIM-type containing 6)
- UBA2 (ubiquitin like modifier activating enzyme 2)
- ADGRL3 (adhesion G protein-coupled receptor L3)
- ATP9A (ATPase phospholipid transporting 9A)
- PRKAG2 (protein kinase AMP-activated non-catalytic subunit gamma 2)
- CDH19 (cadherin 19)
- STRN3 (striatin 3)
- MRPS30 (mitochondrial ribosomal protein S30)
- SEC31A (SEC31 homolog A, COPII component)
- RPL28 (ribosomal protein L28)
- PPP4R1 (protein phosphatase 4 regulatory subunit 1)
- PCDH17 (protocadherin 17)
- ATXN2 (ataxin 2)
- ASCC3 (activating signal cointegrator 1 complex subunit 3)
- MYADM (myeloid associated differentiation marker)
